# flucytosine

Organism: Homo sapiens
Source: DSigDB
Evidence: expression signature from Connectivity Map microarrays

Down in PC3 cells (2):
- EEF1D (eukaryotic translation elongation factor 1 delta)
- NPEPPS (aminopeptidase puromycin sensitive)

Up in PC3 cells (15):
AP1S1 AP2B1 ATM CANX CSTF2T EML4 FKBP1A PIP5K1A PPP3R1 PTP4A1 PXN RDX TMED2 UBE4B YWHAE
